Organism: Homo sapiens
Source: Enrichr library LINCS L1000 Chem Pert Consensus Sigs
Set type: genes differentially expressed after treatment with a drug or compound
Resource: https://maayanlab.cloud/sigcom-lincs/#/Download

Up-regulated or higher (243):
A2M ABCC5 ACOT9 ADGRF5 ADO AEBP1 AGTR1 AHCY AKR7A2 ALDH1A2 AMIGO2 ANKRD11 ANPEP AR ARHGAP29 ARHGEF40 ASB9 ATAD2 BCHE BICC1 BOP1 BRCA1 BRD2 BRD4 CAMKK2
CCDC86 CCNF CCNL2 CCR2 CCT2 CD302 CDC7 CDH11 CDK1 CDK11A CDK5RAP3 CDKN2C CELF1 CEP170 CHD4 CHFR CILP CKB CLC CLEC11A CLGN CLPX CPB1 CPS1 CPVL
CRISPLD2 CRY1 CSPP1 CSTF2T CXCL9 CYP4B1 DAPK1 DDAH1 DDX21 DEGS1 DLC1 DNA2 DOCK4 DPYD DTL E2F3 EBLN2 EEF1D ELAC2 EVI5 EXOSC10 FADS1 FAM13A FANCG FANCI
FCGR3B FEN1 FGL2 FOXM1 FZD2 G0S2 GAB2 GATA2 GNA15 GNG11 GNMT GOLGA8A GREB1 GSPT2 GSTM3 GTSE1 GUCY1A1 GULP1 HELLS HERC5 HMGB3 HNRNPA1 HOXC6 HPRT1 HSPA8
IARS2 IFI6 IFIT1 IGF1 IGF2BP3 IGFBP1 IKZF1 IMMT INSR ISG15 ITGA8 KCNJ15 KCNN2 KDM3A KDM5D KIF18B KIF23 KLF13 KNTC1 LAMP5 LIMCH1 LPAR1 LRRFIP1 LY6E MAFB
MAGEA12 MAGEA3 MAGEA6 MBOAT7 MBP MCM7 ME3 MMP2 MOK MOSPD1 MPHOSPH9 MPO MRPL20 MRPS16 MTHFD1 MTUS1 MX1 MXRA8 MYLK MYO5C NADK NBPF10 NCAM1 NCAPD3 NEFH
NETO2 NID1 NOTCH2NLA NPRL2 NPY1R NUDC NVL PABPC4 PAN2 PDE10A PDGFRL PHKA2 PKIA PLA1A PLAAT3 PLAT PLEKHM1 PLS3 PLXNA1 PLXNC1 PNMA8A PPIF PPP1R13B PRDX4 PRIM1
PTP4A2 PTPN3 PUDP PUF60 PXDN RAB11FIP2 RAB38 RACGAP1 RBM6 REC8 RFC5 RGS5 RPS4Y1 RUFY2 RYBP S100A12 S100PBP SCAF4 SCML1 SCUBE2 SFN SFRP4 SFTPB SIDT2 SLC20A1
SLC25A6 SLC3A1 SLIT2 SMYD2 SPON2 SRC SRM STX3 SYCP2 TBL1X TBX3 TENT4A TFAM TFF3 THBS1 THOC2 THY1 TMEM176B TMEM63A TMX4 TPP2 TSPYL5 TTC39A TYMS UBE2C
UBR4 USP4 VAMP1 WSB1 WT1 YEATS4 ZFPM2 ZNF211 ZNF217 ZNF239 ZNF304 ZNF544 ZNF586 ZNF587 ZNF654 ZSCAN18 ZW10 ZWINT

Down-regulated or lower (250):
ABAT, ABLIM1, ACKR3, ADAMTS1, ADH5, AGT, AK1, AKR1B10, ALDH1A1, ALDH3A1, ALOX5AP, AOC1, APOC2, APOD, AQP5, ARHGEF3, ATP2B4, ATP6V0E2, AUTS2, AZGP1, BAZ2B, BCL11A, BCL2A1, BLVRB, BMP4,
C3, CA2, CACNA1A, CALML5, CAPG, CAPN1, CAPNS1, CCK, CCL20, CD164, CD58, CDK14, CEACAM5, CEACAM6, CEBPB, CELSR1, CFB, CHI3L1, CHI3L2, CLCA2, CLCN3, CLDN3, CLDN4, CLIC3, CLTB,
CLU, COG7, COMT, COQ8A, COXFA4L2, CP, CRYAB, CRYBG1, CRYM, CSTA, CSTB, DAAM1, DBI, DHRS7, DNAJB2, DNASE2, DRC9, DYNC1I1, E2F2, ECM1, EHF, ELL2, EMC3, ERBB4, ETHE1,
FABP4, FABP7, FAM107A, FCGBP, FEZ1, FMO2, FOLR1, FTL, FXYD3, FXYD5, FZD5, GALNT12, GALNT3, GALNT7, GAP43, GCNT3, GJA1, GMDS, GOLPH3L, GPER1, GPM6A, GPRC5B, GPX2, GPX3, GRIA2,
GSN, GSTP1, GYPC, HAT1, HDDC2, HMGCS1, HMGCS2, HP, HSPB1, ID1, ID2, ID3, ID4, IDH1, IFITM1, IFRD2, IGFBP6, IKBKE, IL2RG, INSM1, IQCK, ITGA6, ITGB6, JUNB, KCNN4,
KLF5, KLK6, KRCC1, KYNU, LCN2, LMBRD1, LRRC1, LTF, LYPD3, LZTS3, MAFF, MAP7, MED6, METRN, MGP, MMP12, MMP7, MSLN, MSMO1, MT1E, MT1F, MT1H, MT1HL1, MT1X, MT2A,
MVP, MXI1, MYOF, NDRG2, NEBL, NEDD9, NEU1, NME4, NQO1, NR4A2, NRN1, NUPR1, ODAM, P4HB, PAM, PDHX, PDZK1IP1, PEA15, PERP, PIP, PITX1, PLA2G2A, PLCB1, PLEKHB1, PLS1,
PLTP, PODXL, PPP1R15A, PRB1, PRB4, PRKAR2B, PRSS8, PYCARD, RARRES1, RBM34, REEP5, RELB, RGCC, RHOB, RNASET2, RND3, RPL36, RRAS, RSL1D1, S100A14, S100A7, S100P, SCD, SCEL, SCRG1,
SEC14L2, SEL1L3, SERPINA3, SERPINB2, SERPINB5, SERPINE2, SFRP1, SH3YL1, SIRPA, SLC1A3, SLC2A1, SLC44A4, SLC9D1, SLPI, SNAP25, SORBS2, SOX9, SPINT2, SPOCK2, SPP1, ST14, STATH, STK38L, SYT17, TACSTD2,
TARBP1, TCEAL2, TCN1, TF, TFF1, TM4SF1, TM9SF3, TMPRSS4, TNC, TNFRSF12A, TNFSF10, TNNC1, TPD52L1, TPM4, TRAF3IP2, TRIM16, TRIP6, TSPAN1, TSPO, UCHL1, UQCRC2, VSNL1, WFDC2, WIF1, XYLT1

Gene list: Aminosalicylic-Acid
